Set: BRD-K05870596_XMD-1499_HA1E_24_h_3.33_um
Species: Homo sapiens
Database: Harmonizome dataset LINCS L1000 CMAP Signatures of Differentially Expressed Genes for Small Molecules
Set type: small molecule perturbation
Association: gene-small molecule associations by differential expression of gene following small molecule perturbation
Measurement: gene expression by L1000 assay

Increased expression (39):
- ASNS (asparagine synthetase (glutamine-hydrolyzing))
- GDF15 (growth differentiation factor 15)
- NRCAM (neuronal cell adhesion molecule)
- PYCR1 (pyrroline-5-carboxylate reductase 1)
- CSTA (cystatin A)
- ITPRID2 (ITPR interacting domain containing 2)
- FKBP14 (FKBP prolyl isomerase 14)
- 1060P11.3
- AMFR (autocrine motility factor receptor)
- RPL38 (ribosomal protein L38)
- HSPA13 (heat shock protein family A (Hsp70) member 13)
- NPY1R (neuropeptide Y receptor Y1)
- DDIT4 (DNA damage inducible transcript 4)
- GARS1 (glycyl-tRNA synthetase 1)
- CRISP3 (cysteine rich secretory protein 3)
- SORBS3 (sorbin and SH3 domain containing 3)
- RBP1 (retinol binding protein 1)
- EIF5A (eukaryotic translation initiation factor 5A)
- PCK2 (phosphoenolpyruvate carboxykinase 2, mitochondrial)
- PHGDH (phosphoglycerate dehydrogenase)
- PIK3R1 (phosphoinositide-3-kinase regulatory subunit 1)
- CCND2 (cyclin D2)
- RPS6KA1 (ribosomal protein S6 kinase A1)
- SYBU (syntabulin)
- PSAT1 (phosphoserine aminotransferase 1)
- SLC7A11 (solute carrier family 7 member 11)
- IFRD2 (interferon related developmental regulator 2)
- CNOT4 (CCR4-NOT transcription complex subunit 4)
- DLX2 (distal-less homeobox 2)
- IL6ST (interleukin 6 cytokine family signal transducer)
- TGFBR2 (transforming growth factor beta receptor 2)
- AQP3 (aquaporin 3 (Gill blood group))
- NFE2L2 (NFE2 like bZIP transcription factor 2)
- ATP6V0E1 (ATPase H+ transporting V0 subunit e1)
- ROBO1 (roundabout guidance receptor 1)
- RPS11 (ribosomal protein S11)
- NUPR1 (nuclear protein 1, transcriptional regulator)
- RAD51C (RAD51 paralog C)
- FOLR1 (folate receptor alpha)

Decreased expression (30):
CXCL11, CD74, SLC12A7, FDFT1, MXRA5, ALDOB, HPGD, COL1A2, TAGLN2, AMIGO2, CD24, GBP2, SCD, ZNF589, FCGBP, IPO13, CCL2, SHTN1, VTCN1, CA9, RNASE1, PLA2G2A, TM9SF3, GPRC5B, JCHAIN,
PMM2, PLAAT3, CREB1, CHI3L1, GATM
